CPC019 PC3 6H-BRD-K00007652-10.0
Homo sapiens, Enrichr library LINCS L1000 Chem Pert

Set type: genes differentially expressed after treatment with a drug or compound
Resource: https://clue.io/

Up-regulated or higher (19):
ACO2 ADH5 APOA1 APOE ATP6V0E1 CACYBP CASP10 CBFA2T2 CDC14B COPZ2 DCAF6 GBE1 HNRNPH2 HSD17B11 KAT8 KLF3-AS1 NOTCH1 PTK2B ZNF148

Down-regulated or lower (13):
- ARID5B (AT-rich interaction domain 5B)
- ATP6V0E1 (ATPase H+ transporting V0 subunit e1)
- CCNC (cyclin C)
- CLCNKB (chloride voltage-gated channel Kb)
- DR1 (down-regulator of transcription 1)
- GPC4 (glypican 4)
- HUNK (hormonally up-regulated Neu-associated kinase)
- ITCH (itchy E3 ubiquitin protein ligase)
- ITGA2B (integrin subunit alpha 2b)
- KBTBD2 (kelch repeat and BTB domain containing 2)
- MAPKAPK2 (MAPK activated protein kinase 2)
- SYPL1 (synaptophysin like 1)
- WASHC3 (WASH complex subunit 3)
